Organism: Homo sapiens
Source: Enrichr library LINCS L1000 Chem Pert
Set type: genes differentially expressed after treatment with a drug or compound
Resource: https://clue.io/

Up-regulated or higher (18):
- ACKR4 (atypical chemokine receptor 4)
- ARHGAP32 (Rho GTPase activating protein 32)
- ARHGAP33 (Rho GTPase activating protein 33)
- ARL2BP (ARF like GTPase 2 binding protein)
- C6orf62 (chromosome 6 open reading frame 62)
- CCKAR (cholecystokinin A receptor)
- CEP72 (centrosomal protein 72)
- CLEC7A (C-type lectin domain containing 7A)
- COG2 (component of oligomeric golgi complex 2)
- DTNA (dystrobrevin alpha)
- EIF5A (eukaryotic translation initiation factor 5A)
- HAVCR1 (hepatitis A virus cellular receptor 1)
- HBB (hemoglobin subunit beta)
- NPM1 (nucleophosmin 1)
- NPM3 (nucleophosmin/nucleoplasmin 3)
- NPR2 (natriuretic peptide receptor 2)
- NPRL3 (NPR3 like, GATOR1 complex subunit)
- RTN3 (reticulon 3)

Down-regulated or lower (7):
ACAA2, ASGR2, ATRX, CACNB2, COPZ1, FXYD5, SINHCAF

Gene set: CPC004 PC3 6H-ornidazole-10.0
